Organism: Homo sapiens
Source: Enrichr library LINCS L1000 Chem Pert
Set type: genes differentially expressed after treatment with a drug or compound
Resource: https://clue.io/

Up-regulated or higher (94):
ABAT, DAPK1, MAGOHB, CCL25, DTX3, AKR1C2, MAIP1, KDM4B, IL16, ALDH3A2, NR0B1, HUS1, COL8A2, PPP3R1, GTF2H2B, SMNDC1, JUN, SRCAP, CDC14A, ING1, ASS1, CLCNKB, SNCA, HAVCR1, NPEPL1,
ACTL7A, IGHM, POLE2, RPL18, THAP11, IMPDH1, ADRA1A, C5, BUB1, DTNA, ZRSR2, SERPINB13, CENPN, RREB1, ARG1, PLS1, REEP4, PRX, EZH1, CDH3, ITGB5, EDA, PIN1P1, DEXI, GRM4,
ITGB6, CBLL1, DCAF6, ABR, PSMG1, GGCX, BTF3P11, CD4, MSX1, AKAP13, PYGL, KCTD14, DBP, IPO9, CEP76, TANC2, DECR2, C2CD5, AFF1, MNAT1, FBXO9, PPP1R14B, PTK2B, RPA1, BRD3OS,
INF2, TOPBP1, UBQLN2, ADCY2, ASRGL1, SSTR3, ANP32A, CCDC144A, DNMT3L, ADH5, DDX18, DKK3, DYNC2LI1, CYP2E1, PKLR, APOOL, SMC1A, ALG8, NR0B2

Down-regulated or lower (57):
- ACAD8 (acyl-CoA dehydrogenase family member 8)
- ACSBG1 (acyl-CoA synthetase bubblegum family member 1)
- ADCY2 (adenylate cyclase 2)
- ADCY3 (adenylate cyclase 3)
- ADGRB3 (adhesion G protein-coupled receptor B3)
- ANKRA2 (ankyrin repeat family A member 2)
- APOC4 (apolipoprotein C4)
- ARHGAP33 (Rho GTPase activating protein 33)
- ARID1A (AT-rich interaction domain 1A)
- ASGR2 (asialoglycoprotein receptor 2)
- ATF7IP (activating transcription factor 7 interacting protein)
- BLM (BLM RecQ like helicase)
- BRCA2 (BRCA2 DNA repair associated)
- C6orf62 (chromosome 6 open reading frame 62)
- CADM4 (cell adhesion molecule 4)
- CAND1 (cullin associated and neddylation dissociated 1)
- CAND2 (cullin associated and neddylation dissociated 2 (putative))
- CARMIL1 (capping protein regulator and myosin 1 linker 1)
- CDC42BPA (CDC42 binding protein kinase alpha)
- CDK5R1 (cyclin dependent kinase 5 regulatory subunit 1)
- CNPY2 (canopy FGF signaling regulator 2)
- COL10A1 (collagen type X alpha 1 chain)
- COL11A1 (collagen type XI alpha 1 chain)
- COL16A1 (collagen type XVI alpha 1 chain)
- DAG1 (dystroglycan 1)
- DNAJC1 (DnaJ heat shock protein family (Hsp40) member C1)
- DSCC1 (DNA replication and sister chromatid cohesion 1)
- EBP (EBP cholestenol delta-isomerase)
- EID1 (EP300 interacting inhibitor of differentiation 1)
- ELMO1 (engulfment and cell motility 1)
- FEZ2 (fasciculation and elongation protein zeta 2)
- FGA (fibrinogen alpha chain)
- FXYD5 (FXYD domain containing ion transport regulator 5)
- GYG2 (glycogenin 2)
- HES1 (hes family bHLH transcription factor 1)
- HMG20B (high mobility group 20B)
- IFNA14 (interferon alpha 14)
- IFNA16 (interferon alpha 16)
- KCNN2 (potassium calcium-activated channel subfamily N member 2)
- KIFBP (kinesin family binding protein)
- MAPK13 (mitogen-activated protein kinase 13)
- MAPKAPK5 (MAPK activated protein kinase 5)
- MBOAT7 (membrane bound acylglycerophosphatidylinositol O-acyltransferase MBOAT7)
- NMT1 (N-myristoyltransferase 1)
- NPRL3 (NPR3 like, GATOR1 complex subunit)
- OXCT1 (3-oxoacid CoA-transferase 1)
- PIGB (phosphatidylinositol glycan anchor biosynthesis class B)
- PMS2P5 (PMS1 homolog 2, mismatch repair system component pseudogene 5)
- PPWD1 (peptidylprolyl isomerase domain and WD repeat containing 1)
- PUF60 (poly(U) binding splicing factor 60)
- RADX (RPA1 related single stranded DNA binding protein, X-linked)
- RPL23AP7 (ribosomal protein L23a pseudogene 7)
- RPN1 (ribophorin I)
- SLC37A4 (solute carrier family 37 member 4)
- SPR (sepiapterin reductase)
- SQSTM1 (sequestosome 1)
- ZNF451 (zinc finger protein 451)

Gene set: CPC006 A375 24H-zm 336372-102.71
